# PHLPP2

Organism: Homo sapiens
Source: CM4AI KOLF21J CRISPRi Gene Perturbation Atlas, Harmonizome

Up-regulated genes (274):
A1CF, ABCC9, ABCG8, ABI3, ABLIM3, ACCS, ACTA2, ACTL8, ACTRT3, ADAM11, ADAMTS15, ADH6, ADM5, ADO, AIFM3, ANKFN1, APBB3, APC2, APOBEC3G, ARG2, ASCL5, ASGR2, ATOH1, B3GNT9, B4GALNT1,
BATF2, BBS5, BICRA, C11orf87, C16orf95, C17orf113, C4orf50, C8orf74, CA1, CABP1, CAMK2A, CATSPERQ, CCDC152, CCDC85A, CCL27, CD37, CDH24, CDHR5, CDK19, CEP120, CHD7, CIMAP2, CLDN14, CLDN2, CLEC4G,
CLTCL1, CLUH, CNTFR, CNTNAP3, COL13A1, COLEC10, COMMD7, COX6A2, CRIP2, CXCR2, CXCR4, CXorf58, CYP26A1, DENND10, DGAT2, DLK1, DLX4, DNAI1, DNAJB13, DOK2, DUSP14, DUSP15, DYNLRB1, ENPP6, ERI3,
ETNK2, ETNPPL, EVI2A, EXOC3L1, FABP12, FAM151A, FAM161B, FAM221B, FAM229A, FBLN7, FBP2, FBXL22, FBXO40, FGF9, FOSL2, FRK, FXYD3, GALNT5, GALR3, GCNT3, GGCX, GJB5, GLRA1, GNG8, GNRH1,
GPR17, GPR20, GPR34, H4C14, HAS2, HIC1, HILPDA, HRCT1, HSH2D, IFT70B, IGFBP5, IGFL3, IGSF22, IL1A, IL21R, IL27, IQCN, IRX4, JMJD8, KCNIP3, KCNK10, KCNK12, KCNK2, KCNK3, KCNS1,
KCNT1, KCNV1, KLHL13, KLLN, KLRF1, KRT222, LAMB4, LEAP2, LGALSL, LINC02798, LIX1L, LMO1, LOC124902694, LOC124906010, LPIN2, LRRC19, LRRC3, LRRC75B, MAFA, MAIP1, MAMLD1, MBOAT7, MBTD1, MEIS1, MEP1A,
MGAT4D, MS4A15, MYLIP, MYOZ1, NACA2, NATD1, NBEAL1, NBPF8, NDUFS6, NIBAN3, NTF4, NUTM2F, NXPE1, OPRM1, OR2AT4, ORC3, OTOGL, PAX7, PCDHA11, PCDHB9, PENK, PIF1, PKD1L3, PKP2, PLCD4,
PLCXD3, PMS1, POM121L2, PRAP1, PRB2, PRDM16, PRELP, PRG2, PRRT1B, PSMA8, PSTPIP1, PTGES, PTGES3, PTP4A1, PTPRG, RASD2, RHBG, RHCE, RPL34, RPL41, RTBDN, RUNDC3A, RXRB, SAFB, SBSN,
SCN1B, SCN4B, SCN7A, SCUBE1, SDHAF2, SEPTIN1, SERINC3, SERPINB8, SGCG, SHBG, SHCBP1L, SIRT4, SLC16A8, SLC24A1, SLC2A2, SLC34A2, SLC35B2, SLC39A12, SLC44A4, SLC5A11, SLC9A5, SMIM19, SPCS1, SPMIP8, ST6GALNAC1,
STAB2, STRADA, SVOP, SYCP3, SYNJ1, SYT13, TAL2, TANC2, TAS2R10, TAS2R13, TBX22, TCAF2, TEKT3, TEKT5, TEX53, TGFB2, TGM2, THSD8, TIMD4, TLCD1, TMEM272, TMEM86B, TMPRSS11D, TMPRSS11E, TMSB15A,
TNFRSF6B, TNFSF13, TRADD, TRHR, TRIM7, TRPM2, TUBB8, TYW1, ULBP3, UTP4, YWHAQ, YY2, ZCCHC18, ZFAND6, ZFP92, ZIC4, ZNF219, ZNF285, ZNF516, ZNF518A, ZNF521, ZNF835, ZP2, ZSCAN12
